# CPC018 HT29 6H-wortmannin-10.0

Organism: Homo sapiens
Source: Enrichr library LINCS L1000 Chem Pert
Set type: genes differentially expressed after treatment with a drug or compound
Resource: https://clue.io/

Up-regulated or higher (113):
ADA, ADCYAP1, AGK, AK2, ALDH1L1, ANKMY1, ANKRD12, ANXA2P2, APBB2, APEH, APIP, ARFGEF1, ARG2, ATP2C1, BEX4, BIRC2, BNC2, C5, CALU, CAPN1, CAPN10, CAPZB, CASKIN2, CASP10, CASP6,
CAV2, CBLL1, CCDC92, CCL25, CCNA2, CCT6A, CCT8, CD3E, CD44, CD6, CD81, CDHR1, CEP97, CFH, CGREF1, CHD5, CLEC4A, CLN3, COMMD4, COPS8, CRH, CRTC3, CRY2, CRYZ, CSTF1,
CTRB2, CTSB, CTSK, DENR, DIAPH1, DNAH6, DNMT3L, DPT, DST, DTL, DUSP22, EBP, EIF3A, ELP4, EP300, ERLIN1, ESD, ETV2, FADS2, FADS3, FCN1, FGF21, FRS2, G6PC2, GNAI2,
GNB1L, GPER1, GTF2H3, GYS1, HERC5, HIGD1B, HK1, HNF4A, HSPA1L, IDUA, IFNGR1, INTS1, KIFBP, LINC03124, MRPL12, NNT, NPAS1, NPHP4, NTRK2, NUDT7, PKP3, PLEKHH3, POLD4, PPFIBP1, PROS1,
RABL6, RALB, RECK, SMC1A, SPACA9, SPAG7, TP53, TP53BP1, TSKU, UBR7, URI1, VAV3, VWA7

Down-regulated or lower (110):
- ABCC6 (ATP binding cassette subfamily C member 6)
- ABCC8 (ATP binding cassette subfamily C member 8)
- ABHD2 (abhydrolase domain containing 2, acylglycerol lipase)
- ACOT7 (acyl-CoA thioesterase 7)
- ADAMTS8 (ADAM metallopeptidase with thrombospondin type 1 motif 8)
- ADCK2 (aarF domain containing kinase 2)
- AGFG1 (ArfGAP with FG repeats 1)
- AGFG2 (ArfGAP with FG repeats 2)
- AGR2 (anterior gradient 2, protein disulphide isomerase family member)
- AIP (AHR interacting HSP90 co-chaperone)
- AKAP13 (A-kinase anchoring protein 13)
- ANXA11 (annexin A11)
- AP1M2 (adaptor related protein complex 1 subunit mu 2)
- APBA2 (amyloid beta precursor protein binding family A member 2)
- APBB2 (amyloid beta precursor protein binding family B member 2)
- ARF1 (ARF GTPase 1)
- ARNT (aryl hydrocarbon receptor nuclear translocator)
- ATP6V0A4 (ATPase H+ transporting V0 subunit a4)
- BDH2 (3-hydroxybutyrate dehydrogenase 2)
- BPI (bactericidal permeability increasing protein)
- BZW1 (basic leucine zipper and W2 domains 1)
- C2 (complement C2)
- CA5B (carbonic anhydrase 5B)
- CACNA1I (calcium voltage-gated channel subunit alpha1 I)
- CALU (calumenin)
- CAMK2A (calcium/calmodulin dependent protein kinase II alpha)
- CD4 (CD4 molecule)
- CDC40 (cell division cycle 40)
- CDC42EP4 (CDC42 effector protein 4)
- CDH6 (cadherin 6)
- CDK13 (cyclin dependent kinase 13)
- CDK5RAP3 (CDK5 regulatory subunit associated protein 3)
- CEP290 (centrosomal protein 290)
- CFLAR (CASP8 and FADD like apoptosis regulator)
- CHD8 (chromodomain helicase DNA binding protein 8)
- CHI3L1 (chitinase 3 like 1)
- CHI3L2 (chitinase 3 like 2)
- CLPTM1 (CLPTM1 regulator of GABA type A receptor forward trafficking)
- COBLL1 (cordon-bleu WH2 repeat protein like 1)
- COLGALT2 (collagen beta(1-O)galactosyltransferase 2)
- COMMD8 (COMM domain containing 8)
- CRYZL1 (crystallin zeta like 1)
- CTNNA2 (catenin alpha 2)
- CTTN (cortactin)
- CUL1 (cullin 1)
- CYP21A2 (cytochrome P450 family 21 subfamily A member 2)
- DDX31 (DEAD-box helicase 31)
- DDX6 (DEAD-box helicase 6)
- DICER1 (dicer 1, ribonuclease III)
- DPP6 (dipeptidyl peptidase like 6)
- DRC4 (dynein regulatory complex subunit 4)
- DSCC1 (DNA replication and sister chromatid cohesion 1)
- DTNB (dystrobrevin beta)
- EDA (ectodysplasin A)
- EDA2R (ectodysplasin A2 receptor)
- EED (embryonic ectoderm development)
- ELSPBP1 (epididymal sperm binding protein 1)
- FADS3 (fatty acid desaturase 3)
- FAM13A (family with sequence similarity 13 member A)
- FAM149B1 (family with sequence similarity 149 member B1)
- FGF2 (fibroblast growth factor 2)
- FHL1 (four and a half LIM domains 1)
- FLNB (filamin B)
- FTCD (formimidoyltransferase cyclodeaminase)
- GABRE (gamma-aminobutyric acid type A receptor subunit epsilon)
- GABRQ (gamma-aminobutyric acid type A receptor subunit theta)
- GAD1 (glutamate decarboxylase 1)
- GAPVD1 (GTPase activating protein and VPS9 domains 1)
- GFRA2 (GDNF family receptor alpha 2)
- GH1 (growth hormone 1)
- GNA11 (G protein subunit alpha 11)
- GNA12 (G protein subunit alpha 12)
- GPX5 (glutathione peroxidase 5)
- GRIA3 (glutamate ionotropic receptor AMPA type subunit 3)
- GRM2 (glutamate metabotropic receptor 2)
- HLA-DRA (major histocompatibility complex, class II, DR alpha)
- HS3ST1 (heparan sulfate-glucosamine 3-sulfotransferase 1)
- IGFBP2 (insulin like growth factor binding protein 2)
- IL16 (interleukin 16)
- IMPG1 (interphotoreceptor matrix proteoglycan 1)
- INPP1 (inositol polyphosphate-1-phosphatase)
- ITGB4 (integrin subunit beta 4)
- KNL1 (kinetochore scaffold 1)
- LAMP5 (lysosome associated membrane protein 5)
- LPGAT1 (lysophosphatidylglycerol acyltransferase 1)
- MACF1 (microtubule actin crosslinking factor 1)
- MRPL19 (mitochondrial ribosomal protein L19)
- MYO1F (myosin IF)
- NCK2 (NCK adaptor protein 2)
- NPC1 (NPC intracellular cholesterol transporter 1)
- NUP133 (nucleoporin 133)
- P4HTM (prolyl 4-hydroxylase, transmembrane)
- PDIA6 (protein disulfide isomerase family A member 6)
- PPP6R1 (protein phosphatase 6 regulatory subunit 1)
- PRPF18 (pre-mRNA processing factor 18)
- PSMG1 (proteasome assembly chaperone 1)
- RGS10 (regulator of G protein signaling 10)
- RIGI (RNA sensor RIG-I)
- RLBP1 (retinaldehyde binding protein 1)
- RXYLT1 (ribitol xylosyltransferase 1)
- SH3BP5 (SH3 domain binding protein 5)
- TCERG1 (transcription elongation regulator 1)
- TENT4A (terminal nucleotidyltransferase 4A)
- TMEM242 (transmembrane protein 242)
- TNIP1 (TNFAIP3 interacting protein 1)
- TRIB1 (tribbles pseudokinase 1)
- WNT7A (Wnt family member 7A)
- ZBTB3 (zinc finger and BTB domain containing 3)
- ZMYM2 (zinc finger MYM-type containing 2)
- ZNF10 (zinc finger protein 10)
